Organism: Homo sapiens
Source: Enrichr library LINCS L1000 Chem Pert
Set type: genes differentially expressed after treatment with a drug or compound
Resource: https://clue.io/

Up-regulated or higher (90):
- ZNF331 (zinc finger protein 331)
- IFI27 (interferon alpha inducible protein 27)
- CHGB (chromogranin B)
- UPF3A (UPF3A regulator of nonsense mediated mRNA decay)
- MMP3 (matrix metallopeptidase 3)
- CCN2 (cellular communication network factor 2)
- KRT14 (keratin 14)
- TNFRSF10B (TNF receptor superfamily member 10b)
- H1-2 (H1.2 linker histone, cluster member)
- TNFRSF12A (TNF receptor superfamily member 12A)
- ANXA5 (annexin A5)
- ZNF91 (zinc finger protein 91)
- NSDHL (NAD(P) dependent 3-beta-hydroxysteroid dehydrogenase NSDHL)
- H2AC6 (H2A clustered histone 6)
- PPBP (pro-platelet basic protein)
- SNAI2 (snail family transcriptional repressor 2)
- GATA3 (GATA binding protein 3)
- DNAJB2 (DnaJ heat shock protein family (Hsp40) member B2)
- NEBL (nebulette)
- LPIN1 (lipin 1)
- ENAH (ENAH actin regulator)
- ASNS (asparagine synthetase (glutamine-hydrolyzing))
- CEMIP2 (cell migration inducing hyaluronidase 2)
- BBLN (bublin coiled coil protein)
- PDZK1IP1 (PDZK1 interacting protein 1)
- KDM4B (lysine demethylase 4B)
- GFUS (GDP-L-fucose synthase)
- H2BC12 (H2B clustered histone 12)
- PIK3R3 (phosphoinositide-3-kinase regulatory subunit 3)
- DUSP5 (dual specificity phosphatase 5)
- INHBB (inhibin subunit beta B)
- SLC5A6 (solute carrier family 5 member 6)
- DPP4 (dipeptidyl peptidase 4)
- MX2 (MX dynamin like GTPase 2)
- SH3BP5 (SH3 domain binding protein 5)
- PRSS23 (serine protease 23)
- TBC1D9 (TBC1 domain family member 9)
- NFKBIA (NFKB inhibitor alpha)
- MX1 (MX dynamin like GTPase 1)
- MMP7 (matrix metallopeptidase 7)
- GLA (galactosidase alpha)
- DUSP1 (dual specificity phosphatase 1)
- H2BC21 (H2B clustered histone 21)
- PEG10 (paternally expressed 10)
- AKAP8L (A-kinase anchoring protein 8 like)
- SMAD3 (SMAD family member 3)
- DHRS2 (dehydrogenase/reductase 2)
- PCOLCE2 (procollagen C-endopeptidase enhancer 2)
- WDR45 (WD repeat domain 45)
- DSP (desmoplakin)
- BIRC3 (baculoviral IAP repeat containing 3)
- PI3 (peptidase inhibitor 3)
- IDS (iduronate 2-sulfatase)
- SOX9 (SRY-box transcription factor 9)
- UBE2H (ubiquitin conjugating enzyme E2 H)
- CD55 (CD55 molecule (Cromer blood group))
- GOLGA8B (golgin A8 family member B)
- CTTN (cortactin)
- H2BC12L (H2B clustered histone 12 like)
- PPL (periplakin)
- CDKN1A (cyclin dependent kinase inhibitor 1A)
- ALDOB (aldolase, fructose-bisphosphate B)
- STOM (stomatin)
- SAT1 (spermidine/spermine N1-acetyltransferase 1)
- CCN1 (cellular communication network factor 1)
- TFF1 (trefoil factor 1)
- PDCD4 (programmed cell death 4)
- ATP6V1G1 (ATPase H+ transporting V1 subunit G1)
- RPL39L (ribosomal protein L39 like)
- AREG (amphiregulin)
- PPIC (peptidylprolyl isomerase C)
- IL32 (interleukin 32)
- USP34 (ubiquitin specific peptidase 34)
- ABLIM1 (actin binding LIM protein 1)
- REG1A (regenerating family member 1 alpha)
- DLG5 (discs large MAGUK scaffold protein 5)
- THBS4 (thrombospondin 4)
- MYO1B (myosin IB)
- HSPA1A (heat shock protein family A (Hsp70) member 1A)
- TFAP2B (transcription factor AP-2 beta)
- CTSL (cathepsin L)
- SPINK2 (serine peptidase inhibitor Kazal type 2)
- NRIP1 (nuclear receptor interacting protein 1)
- OBSL1 (obscurin like cytoskeletal adaptor 1)
- COL11A1 (collagen type XI alpha 1 chain)
- IFI6 (interferon alpha inducible protein 6)
- GOLGA8A (golgin A8 family member A)
- AKR1B10 (aldo-keto reductase family 1 member B10)
- P4HTM (prolyl 4-hydroxylase, transmembrane)
- TBX3 (T-box transcription factor 3)

Down-regulated or lower (130):
- HNRNPL (heterogeneous nuclear ribonucleoprotein L)
- CENPN (centromere protein N)
- PDLIM1 (PDZ and LIM domain 1)
- PRSS16 (serine protease 16)
- MS4A3 (membrane spanning 4-domains A3)
- DNASE1L3 (deoxyribonuclease 1L3)
- ZWINT (ZW10 interacting kinetochore protein)
- MAPKAPK5 (MAPK activated protein kinase 5)
- CHMP4A (charged multivesicular body protein 4A)
- PHGDH (phosphoglycerate dehydrogenase)
- SERINC5 (serine incorporator 5)
- HAL (histidine ammonia-lyase)
- GGH (gamma-glutamyl hydrolase)
- TUSC3 (tumor suppressor candidate 3)
- CALR (calreticulin)
- EIF5 (eukaryotic translation initiation factor 5)
- NUSAP1 (nucleolar and spindle associated protein 1)
- TMEM47 (transmembrane protein 47)
- YKT6 (YKT6 vesicular SNARE protein)
- PLK1 (polo like kinase 1)
- GUCY1B1 (guanylate cyclase 1 soluble subunit beta 1)
- WEE1 (WEE1 G2 checkpoint kinase)
- APOE (apolipoprotein E)
- BDH1 (3-hydroxybutyrate dehydrogenase 1)
- HBE1 (hemoglobin subunit epsilon 1)
- USP1 (ubiquitin specific peptidase 1)
- SUZ12 (SUZ12 polycomb repressive complex 2 subunit)
- HMGN2 (high mobility group nucleosomal binding domain 2)
- TTK (TTK protein kinase)
- PADI2 (peptidyl arginine deiminase 2)
- CDK2 (cyclin dependent kinase 2)
- CIT (citron rho-interacting serine/threonine kinase)
- CEACAM6 (CEA cell adhesion molecule 6)
- DPYSL2 (dihydropyrimidinase like 2)
- ECT2 (epithelial cell transforming 2)
- PRG2 (proteoglycan 2, pro eosinophil major basic protein)
- GLDC (glycine decarboxylase)
- NDRG2 (NDRG family member 2)
- CLEC11A (C-type lectin domain containing 11A)
- S100A9 (S100 calcium binding protein A9)
- LDHB (lactate dehydrogenase B)
- CDCA4 (cell division cycle associated 4)
- MATN2 (matrilin 2)
- BCHE (butyrylcholinesterase)
- MYCL (MYCL proto-oncogene, bHLH transcription factor)
- SOX11 (SRY-box transcription factor 11)
- TYMS (thymidylate synthetase)
- PCCB (propionyl-CoA carboxylase subunit beta)
- S100A8 (S100 calcium binding protein A8)
- BIRC5 (baculoviral IAP repeat containing 5)
- APOC1 (apolipoprotein C1)
- C7 (complement C7)
- MPO (myeloperoxidase)
- PRTN3 (proteinase 3)
- ELANE (elastase, neutrophil expressed)
- KIF14 (kinesin family member 14)
- CP (ceruloplasmin)
- LTF (lactotransferrin)
- TNNT1 (troponin T1, slow skeletal type)
- DNAJC15 (DnaJ heat shock protein family (Hsp40) member C15)
- CD81 (CD81 molecule)
- LMNB1 (lamin B1)
- RAD51AP1 (RAD51 associated protein 1)
- ITM2A (integral membrane protein 2A)
- KIF15 (kinesin family member 15)
- APOBEC3B (apolipoprotein B mRNA editing enzyme catalytic subunit 3B)
- HMGB2 (high mobility group box 2)
- KHDRBS3 (KH RNA binding domain containing, signal transduction associated 3)
- TOP2A (DNA topoisomerase II alpha)
- TMSB15A (thymosin beta 15A)
- CENPU (centromere protein U)
- MTHFD1 (methylenetetrahydrofolate dehydrogenase, cyclohydrolase and formyltetrahydrofolate synthetase 1)
- SMC4 (structural maintenance of chromosomes 4)
- VRK1 (VRK serine/threonine kinase 1)
- LOC100505650
- H4C3 (H4 clustered histone 3)
- GINS1 (GINS complex subunit 1)
- CCNA2 (cyclin A2)
- TRMT5 (tRNA methyltransferase 5)
- PRKCB (protein kinase C beta)
- SORL1 (sortilin related receptor 1)
- SLC4A4 (solute carrier family 4 member 4)
- STMN1 (stathmin 1)
- PCLAF (PCNA clamp associated factor)
- NIBAN1 (niban apoptosis regulator 1)
- SIVA1 (SIVA1 apoptosis inducing factor)
- LIG1 (DNA ligase 1)
- GTPBP8 (GTP binding protein 8)
- ID1 (inhibitor of DNA binding 1)
- CHEK1 (checkpoint kinase 1)
- FGFR3 (fibroblast growth factor receptor 3)
- GPNMB (glycoprotein nmb)
- HNRNPA1 (heterogeneous nuclear ribonucleoprotein A1)
- FXYD6 (FXYD domain containing ion transport regulator 6)
- EXPH5 (exophilin 5)
- GINS2 (GINS complex subunit 2)
- SPARC (secreted protein acidic and cysteine rich)
- CDH2 (cadherin 2)
- HAUS4 (HAUS augmin like complex subunit 4)
- MYL6B (myosin light chain 6B)
- SLC37A4 (solute carrier family 37 member 4)
- CLC (Charcot-Leyden crystal galectin)
- ST3GAL6 (ST3 beta-galactoside alpha-2,3-sialyltransferase 6)
- VCAN (versican)
- CDKN2C (cyclin dependent kinase inhibitor 2C)
- SPC25 (SPC25 component of NDC80 kinetochore complex)
- KIF20A (kinesin family member 20A)
- MELK (maternal embryonic leucine zipper kinase)
- TUBB (tubulin beta class I)
- NEK2 (NIMA related kinase 2)
- ATF5 (activating transcription factor 5)
- S100A6 (S100 calcium binding protein A6)
- FHL1 (four and a half LIM domains 1)
- MCM5 (minichromosome maintenance complex component 5)
- CA2 (carbonic anhydrase 2)
- PXDN (peroxidasin)
- PCNA (proliferating cell nuclear antigen)
- CDT1 (chromatin licensing and DNA replication factor 1)
- FOXM1 (forkhead box M1)
- ITGAE (integrin subunit alpha E)
- DLGAP5 (DLG associated protein 5)
- EREG (epiregulin)
- RACGAP1 (Rac GTPase activating protein 1)
- POLE2 (DNA polymerase epsilon 2, accessory subunit)
- MYB (MYB proto-oncogene, transcription factor)
- NPY (neuropeptide Y)
- CAPN3 (calpain 3)
- KANK1 (KN motif and ankyrin repeat domains 1)
- FANCI (FA complementation group I)
- FAM171A1 (family with sequence similarity 171 member A1)

Gene list: LJP009 MCF7 24H-PF-3758309-0.12
